Silenced gene: QSER1
Species: Homo sapiens
Database: CM4AI KOLF21J CRISPRi Gene Perturbation Atlas, Harmonizome

Up-regulated genes (256):
AANAT, ABLIM3, ACER2, ACOT1, ACR, ACSS1, ACTL10, ADIRF, AKR7L, ALG10B, ALS2CL, ANKRD12, ANKRD62, ANXA13, ARHGDIB, ASB9, ASCL2, B3GNT3, BFSP2, BTBD16, C17orf78, C1QBP, C2CD4A, C2CD4B, C2orf42,
C5AR2, CALHM5, CAPN14, CASQ2, CCL25, CCNH, CD80, CDHR4, CDKN2A, CFAP54, CIDEA, CIMIP2B, CISH, CLCNKA, CLIP4, COL20A1, COMP, COX18, COX4I2, COXFA4L3, CPLX4, CRTC2, CTAG2, CTDSP1, CXCL14,
CYP26A1, CYP4F12, CYSLTR1, DDX4, DEFB109B, DMRTB1, DNAJB13, DNAJC3, DPEP2, DRD4, DSG1, ECHS1, EMCN, EPHX3, ERAP2, ESCO1, ETNPPL, EXOC3L1, EXOC3L4, FAM161B, FAM240A, FAM24B, FAP, FBP1, FDXACB1,
FEZ1, FGF9, FIRRM, FITM1, FTL, GABRD, GBX1, GCSH, GH1, GJC2, GJD2, GK3, GLOD5, GLP2R, GNGT2, GOLGA8N, GPR162, GPR37L1, GPRC6A, GSDMC, GUCY1B1, H2BC3, H4C8, HIC1, HJURP,
HLA-DPA1, HNRNPR, HRH2, HSD11B1L, HSD17B1, HSF1, HTR1B, HTR3E, HUS1B, HYAL1, IFIT2, IL15RA, IL17B, IL22RA1, IL7R, IMPA2, IMPG1, IQCJ, ITGA9, JPT2, JSRP1, KCNJ13, KDM6B, KIAA0930, KL,
KLF10, KRABD4, LCNL1, LGALS9, LGI1, LILRB5, LIPJ, LIPK, LPO, LRRC32, LTB, LTF, LY6H, LY96, LYPD5, LYVE1, MAGEA12, MAP3K3, MBLAC1, MEOX2, MFAP5, MIA, MMP12, MRPL41, MRPL53,
MS4A4A, MSANTD7, MT1X, MXRA8, MYCBP2, MYH14, MYOM3, NAA20, NAA25, NAPSA, NKX2-4, NLRP11, NME8, NOD2, NQO2, NUDT16L1, NXPH4, NYX, OPRK1, OR10A2, OSR2, OTOP1, P2RX2, PCARE, PCDHA7,
PCDHGB1, PEX2, PGA3, PGAP4, PIGZ, PKD1L1, PLCH2, PLK5, PRMT1, PRRT4, PSMA5, PSPC1, PTGS1, PTTG2, PXDC1, PYCARD, RAB7B, RAD21L1, RALGPS2, RAPGEF2, RBM23, RD3, RIN1, RNF217, RNF38,
RRM1, RRP9, RSPH10B, RSPH4A, SAMD9L, SELPLG, SERPINB3, SERPINB8, SH2D4A, SHMT2, SIGLEC5, SLC26A7, SLC29A4, SLC35D1, SMIM22, SMIM43, SMYD2, SNU13, SOAT1, SOST, SPAG6, SPDYE6, SPINK4, SPMIP7, SRGAP2B,
SSRP1, STARD6, SUMO3, SYF2, TCP1, TDRD6, TFCP2, TFEB, TGM7, THBS1, TLR5, TLR8, TMEM217, TMOD4, TSC22D2, TSPO2, UCHL1, UTS2R, VCX3B, VEGFD, VEZF1, VMO1, XCL1, XPNPEP2, ZBTB39,
ZNF257, ZNF549, ZNF664, ZNF831, ZSCAN5B, ZSWIM2
